# JMV-431

Organism: Homo sapiens
Source: Enrichr library LINCS L1000 Chem Pert Consensus Sigs
Set type: genes differentially expressed after treatment with a drug or compound
Resource: https://maayanlab.cloud/sigcom-lincs/#/Download

Up-regulated or higher (246):
CARHSP1, DLD, SNX7, CUEDC1, CHAC1, ACTG2, INAVA, GALNT6, AIDA, RGS5, CD14, CSE1L, CXCL10, SCRG1, FST, SMAD1, DYNLRB1, TBL1X, GBP2, MLLT3, PLN, KCND3, NFKB2, SLC14A1, PERP,
SCAND1, BPHL, SORBS1, CHST15, STAB1, RIN2, VSIG4, KRT14, ACTR2, TPD52L2, RRS1, CEMIP2, CX3CR1, MUC5B, DKK1, FCHSD2, AKAP12, MAP4K4, PTGIS, TNFAIP2, PDE10A, SSX2IP, DAPK1, COL6A1, ANGPTL2,
GNG11, TUBG1, MGLL, PRKCA, FKBP11, SLCO4A1, U2AF1, PIEZO1, TOMM34, ZEB1, RBPMS, ARHGAP5, AMIGO2, HMGA1, ATP1A2, LUC7L3, CLDN10, USP11, EIF4A1, AXL, SOX9, MTCL1, LRP8, SCD, RPS4Y1,
PAK6, RHOBTB3, WWC3, COPA, DSG2, ALDH1A3, MYT1L, S100A7, PDZK1IP1, RAB22A, SLC26A2, DPYSL3, CCND1, PRDX2, ZIC1, STATH, ZFPM2, RNASET2, SH3TC1, PAX6, IKZF1, SERF2, UROS, DUSP5, FNBP1L,
MYRF, GPM6A, RELN, FXYD3, CORO1C, RPAP2, GPX1, CASK, PRKAR2B, NFIB, COL6A2, COCH, DMTF1, ITPRID2, DMD, LCN2, KIAA0753, APOBEC3B, MICAL2, DCUN1D4, TRAF5, GPX7, S100A3, TACC1, MFAP5,
LPIN1, GNA11, DOCK4, CDC25B, TRPC1, SCRN1, SH3GL2, LYPD1, PPOX, CPNE1, HMBS, HTRA2, TOP1, BASP1, MUC16, CPE, SCN3A, CTNND2, ADAM28, DSP, PTP4A3, RPL26L1, NLGN4X, CHPT1, HLA-DQA1,
PPBP, PSMD4, AVL9, ARPC1A, MEIS1, S100P, PDIA5, EHBP1, MARCKS, ALDH3A1, PREB, FASN, PAPSS1, CTSA, GLIPR1, CD163, ZFP36L2, ALCAM, HNMT, MMD, NRP1, NME1, NLGN1, PDIA3, ZDHHC6,
VAPB, YWHAB, ACLY, BIK, APPBP2, HEBP2, KDELR3, ADARB1, PODXL, FHL1, PRKACB, NACC2, RCN2, REEP1, OGT, ALOX5, DAB2, AASDHPPT, KRCC1, CD36, GSTM3, MEIS2, COPS7A, SERPINA3, ROCK2,
DHRS2, MAP7, LAMB1, EEF1A2, GUK1, NAGK, WASHC4, COQ8A, ACAT2, FYB1, ATP5MF, B4GALT5, CYBA, ARMC8, PRR4, CXCL11, MN1, VPS35, NFE2, IDH2, PLA2G2A, ZNF281, ZNF217, ACTB, FEZ1,
GNAS, CRISP3, ELMO2, ODAM, FOXN3, VCAN, SLC25A37, ATRX, ANXA1, NQO2, TF, NDUFA7, TSC22D1, KRT19, COL9A3, CPVL, KANK1, TSPAN5, MTA1, CADM1, CTSZ

Down-regulated or lower (242):
ACAA2, ACP5, AGRN, AIM2, ARF6, ARG1, ARID5A, ASMTL, ATP6V1D, BBOX1, BCAM, BEX1, BGN, BHLHE41, C1D, C4BPA, CACNA2D2, CAPG, CAPN3, CAST, CBFB, CCL19, CCN1, CCN3, CCNB1,
CCNB1IP1, CD38, CD55, CD81, CDC20, CDC42, CDKN3, CEACAM1, CEACAM6, CEBPA, CERS6, CH25H, CHIC2, CKS1B, CLEC11A, CLIC2, CLPX, CNPPD1, COQ10B, CPM, CPQ, CRYL1, CTSE, CTSH, CUL3,
CXCL1, CXCL13, CYB5A, CYP4B1, DCT, DEPTOR, DFFB, DIO1, DLGAP5, EDNRB, EGR2, EGR3, EMP1, EMP2, ENPP2, EREG, FABP5, FASTKD5, FKBP10, FMO5, FOLR1, FOSB, FPGS, FZD5, GALC,
GATA3, GDE1, GGA2, GJB1, GLA, GPC4, GPM6B, GPNMB, GPR18, GSAP, GSTP1, GTF2I, HHEX, HLA-DQB1, HMGCS2, HNRNPUL1, HOXC10, HOXC6, HOXD1, HPN, HPRT1, HSD11B1, HSPA14, HSPA2, HSPA4L,
HSPH1, HTATIP2, ID3, IFT88, IGFBP2, IKZF5, IL2RB, IQGAP2, ISL1, ITGAE, JARID2, KIF1A, KLF10, LAPTM4B, LAT2, LIPG, LTBP2, LTF, LY75, MAGEA1, MAGEA10, MAGEA12, MAGEA3, MAGEA4, MAOA,
MAPK1IP1L, MATN2, MGP, MLF1, MMP9, MOAP1, MREG, MRPS30, MS4A1, MT1E, MT1F, MT1G, MT1H, MT1HL1, MT1M, MT1X, MTDH, MXRA5, NCAM1, NDNF, NDRG1, NEFH, NEFM, NFKBIB, NKX2-1,
NPC2, NPDC1, NRIP3, NUDT15, NXT2, OLFM4, OLFML2A, P2RX5, PARM1, PAX5, PCGF2, PELI2, PER2, PFKFB3, PGAP3, PGGHG, PHLDA2, PIK3C2B, PIR, PLEKHF2, PLS3, PMEL, POLR2A, POLR2K, PON3,
POU2AF1, POU4F1, PPFIBP2, PRAME, PRPH, PRSS21, PTDSS1, PTGDS, PTGER4, PTTG1, PUF60, QPCT, RAB17, RAB38, RADX, RAI14, RASA1, RBP1, RGS16, RNASE1, RNF128, RNF139, RORA, SCRIB, SELENBP1,
SFRP4, SFTPC, SFTPD, SHC1, SINHCAF, SLC19A2, SLC39A14, SLC67A1, SMAD7, SMC1A, SORL1, SPAG1, SPINK5, SPINT2, SPRY2, STAG3, STC2, STX1A, SYNGR3, SYPL1, TFB2M, TFF3, TMEM131, TMEM176A, TMEM176B,
TRAPPC6A, TRIM22, TSPYL5, TUBA4A, TXNDC9, TYR, TYRP1, UBE2S, UBL3, VDR, VEGFA, WDTC1, XBP1, YME1L1, ZDHHC11, ZMYM2, ZMYM5
